# CRCGN017_MCF10A.WT.HP_24H:I23

Organism: Homo sapiens
Source: Harmonizome dataset Carcinogenome Chemical Perturbation Carcinogenicity Signatures
Set type: small molecule perturbation
Association: gene-small molecule perturbation associations by differential expression of gene following small molecule perturbation
Measurement: gene expression by L1000 assay

methyleugenol 33.99 um perturbation at 24 h in MCF10A.WT.HP (Carcinogenome)

Increased expression (9):
- SPAG4 (sperm associated antigen 4)
- TLR4 (toll like receptor 4)
- PTGS2 (prostaglandin-endoperoxide synthase 2)
- PEX11A (peroxisomal biogenesis factor 11 alpha)
- CTNNAL1 (catenin alpha like 1)
- SESN1 (sestrin 1)
- MANEA (mannosidase endo-alpha)
- BRD7 (bromodomain containing 7)
- TIMM17B (translocase of inner mitochondrial membrane 17B)

Decreased expression (11):
SLC35F2 FASTKD5 PPP2R5E SCYL3 ACAA1 FBXO21 TIPARP WASHC4 REEP5 ATXN2 CLDN1
